CPC006 HEPG2 6H-curcumin-48.0
Homo sapiens, Enrichr library LINCS L1000 Chem Pert

Set type: genes differentially expressed after treatment with a drug or compound
Resource: https://clue.io/

Up-regulated or higher (31):
AAGAB, AKAP13, APRT, ARID4B, ATAD2, ATP6V0A1, CD44, COL1A1, DECR2, DPYD, IFNA2, INTS3, INTS9, JAG2, KRT5, NPRL3, NR0B1, NR0B2, PLP2, PPIA, RELB, SOS2, WASHC3, ZSCAN18, ZSCAN2,
ZSCAN5A, ZSWIM1, ZWILCH, ZWINT, ZXDB, ZXDC

Down-regulated or lower (32):
- ALOX5AP (arachidonate 5-lipoxygenase activating protein)
- AQP1 (aquaporin 1 (Colton blood group))
- ARHGAP33 (Rho GTPase activating protein 33)
- ARID5B (AT-rich interaction domain 5B)
- ATP2B1 (ATPase plasma membrane Ca2+ transporting 1)
- ATP5F1D (ATP synthase F1 subunit delta)
- CACNA1I (calcium voltage-gated channel subunit alpha1 I)
- CARMIL1 (capping protein regulator and myosin 1 linker 1)
- CCDC81 (coiled-coil domain containing 81)
- CCND3 (cyclin D3)
- CD6 (CD6 molecule)
- CD7 (CD7 molecule)
- CGREF1 (cell growth regulator with EF-hand domain 1)
- CLEC7A (C-type lectin domain containing 7A)
- CREBBP (CREB binding lysine acetyltransferase)
- DENR (density regulated re-initiation and release factor)
- DPM3 (dolichyl-phosphate mannosyltransferase subunit 3, regulatory)
- DRAM1 (DNA damage regulated autophagy modulator 1)
- EIF5A (eukaryotic translation initiation factor 5A)
- FMO2 (flavin containing dimethylaniline monoxygenase 2)
- FN1 (fibronectin 1)
- GJB1 (gap junction protein beta 1)
- KCNJ16 (potassium inwardly rectifying channel subfamily J member 16)
- NALF2 (NALCN channel auxiliary factor 2)
- PLEKHH3 (pleckstrin homology, MyTH4 and FERM domain containing H3)
- PLXNA1 (plexin A1)
- PPAT (phosphoribosyl pyrophosphate amidotransferase)
- RFX1 (regulatory factor X1)
- RPL18 (ribosomal protein L18)
- SIKE1 (suppressor of IKBKE 1)
- SOX11 (SRY-box transcription factor 11)
- SSTR3 (somatostatin receptor 3)
